Gene set: Comparative Zeb1 Ko Stages GSE118990 1
Species: Homo sapiens
Database: Enrichr library RNAseq Automatic GEO Signatures Human
Study: GSE118990
Set type: genes differentially expressed between conditions of a GEO RNA-seq study

Up-regulated or higher (250):
TMSB15B, GUCY1A1, INTS6L, PITX2, KBTBD11-OT1, FHL1, ZNF747, PCDH11X, C1QTNF1, SLC9A6, MCTS1, OFD1, MTM1, ZNF572, PCDHA13, HPRT1, ZNF177, FAAH, STXBP2, AIFM1, SYT6, ASAP2, MCF2L, CHMP4C, KSR2,
SLC25A14, COL4A4, MARVELD3, KIAA0319, IGSF11, CKMT1B, ARHGEF16, SLC44A1, BTNL9, LINC02693, PDE5A, NKAPP1, RIMS2, SLC68A1, OCIAD2, IFIH1, TSTD1, PDE4B, NEK11, ZNF69, MPZL3, GPR160, ZNF883, SLCO6A1, KCNQ3,
SLC25A5, KRT6A, DNAJC15, BAIAP2L1, LHFPL1, PRKCZ, IQANK1, PTPN6, UPF3B, MAP7D3, LRAT, AF011889.5, CHM, FMNL1, PRSS16, HECTD2, SEPTIN6, LRBA, CAMSAP3, MID1, F11R, ZNF502, UPK2, ESRRB, IGSF1,
SYT10, PTPN2, TYW3, GCH1, RHOU, DNAAF3, CAMKMT, B3GAT2, DGCR5, PHF6, ZNF132, VGLL1, RALGPS1, IAPP, SORBS2, SMARCA1, CCDC152, HOOK1, NLN, SP140L, MBNL3, MOSPD1, NUDT14, PIGM, ZMIZ2,
CTD-2537I9.19, MARVELD2, BMS1P9, PUS7L, GRID2IP, TMC4, UCHL3, CCDC169, TC2N, SLCO1A2, ZBTB8B, ZNF300, RP11-848P1.9, TBC1D8B, TMEM185A, C16orf54, ZNF33B, ZNF165, SLC27A2, PHEX, PCDHGB5, TUBBP5, FSTL4, MBP, AGBL4,
SAMD12, ADAM22, CDS1, CRYZ, PCDHA6, C2orf15, CUL4B, FUT9, WFDC2, CAPN6, SHTN1, STAG2, RGL3, SPINT2, HIP1R, SPINT1, PRTFDC1, ASTE1, ZNF204P, HAS3, CFAP20DC, RAB3IP, TENM1, ZNF354C, OR7E14P,
C8orf48, ARG2, RFX6, RP11-15J10.1, EDARADD, ADCY1, CXADR, CTC-281F24.3, EPCAM, RP11-308D16.2, SLC5A12, CYP4X1, BCORL1, PAK6, LACC1, ARHGEF6, HPSE, FUT1, ASIC2, SYK, RP11-722G7.1, TRAPPC2, MAP3K9, ARSD, RHOXF1,
PAK1, UBE2N, FAIM, RASGEF1B, RBM41, CLCN4, RP11-544M22.13, TMEM255A, C1GALT1C1, CACNA1I, MORF4L2, MPZL2, ZBTB33, OCRL, MMGT1, ST14, ARHGAP36, C6orf132, WDR44, ENPP5, GRHL1, RAPGEF5, CEP70, C10orf95, PCDHA2,
NKX2-5, RAB11FIP4, TBCK, RIPK4, GALNT3, KLHL13, SLFN13, CCDC85A, SLC13A3, KDF1, RP11-656G20.1, RP11-157G21.2, MAP7, CTC-281F24.5, CLDN7, ZNF717, ZNF525, CTD-2554C21.2, FGF9, ATP2C2, SLC25A53, REG1A, KRTCAP3, UNC5A, PPP1R1C,
SHROOM2, PRLR, CH17-264B6.4, SSTR3, SPINK5, MAML2, FAAH2, UTP14A, BSPRY, SPMIP5, ZDHHC13, CCDC192, MUC15, MAPK4, ZACN, IFNLR1, LLGL2, ZNF454, GNG8, MAP10, GRHL2, MYO5B, MAL2, CD101, AP1S3

Down-regulated or lower (250):
A1BG, AC027612.6, AC092159.1, ACO1, ADCY2, AGGF1, AKAP17A, ANKRD20A5P, ANKRD33, ANXA6, B3GALNT1, B3GNT9, BARHL1, BARHL2, BBS5, BCO1, BMP8A, BP-21264C1.1, BX004987.1, CACHD1, CALCOCO2, CASKIN1, CBFA2T2, CBX7, CCDC125,
CCDC9, CCNO, CD302, CDH18, CEBPB, CFAP251, CHPT1, CITED2, CLCN6, CMKLR2, CNTFR, CNTN3, CPEB1, CPQ, CSRP1, CTAGE3P, CTHRC1, CTSF, CTSL, CYBRD1, DDR2, DECR2, DENND4B, DMRT3, DMRTA2,
DRC1, ECHDC3, EDNRB, EFHC2, EMC4, EMP3, EMX2, EOMES, ERP29, ESM1, ESPNL, EVA1B, FAR2P1, FAXDC2, FEZF2, FGF23, FIBIN, FIGNL1, FKBP9P1, FNDC4, FTCD, FTL, FZD1, GDF7, GLIS3,
GLT8D2, GOLGA2, GOLGA3, GPA33, GSTM1, GSTM2, H1-0, HAGHL, HAVCR2, HELZ2, HIF3A, HLTF, HPS3, HS1BP3, HSD17B7P2, IAH1, IFI16, IFITM10, INSR, IRF7, IRF9, KCNE3, KCNJ4, KDM5C, KHDC1,
KIF19, KLF15, KLF2P1, KLHL14, LDHA, LGALS1, LIPA, LLPH, LMX1A, LURAP1, MAB21L1, MAN1C1, MAP1LC3C, MAP2K1, MCCC2, MED15P9, MFAP4, MOSPD2, MRPS21, MYOZ1, NAB2, NECAB3, NEU1, NLRC4, NLRP3,
NMB, NME3, NR1D1, NT5C, NUDT17, NUDT19, PALMD, PAX3, PCDHA10, PCDHB16, PCDHGB4, PER1, PER3, PHF1, PIGA, PIM3, PKD1L2, PKIB, PLA2G4C, PLD6, PLTP, POFUT2, POLRMT, POM121L9P, POR,
POTEF, POTEI, PPIEL, PPM1M, PPP1R12C, PPP1R3C, PRKD1, PRORSD1P, PRUNE2, PTH1R, PXMP4, RAB3IL1, RBMX2, RCN3, RENBP, RFX2, RGPD5, RILPL1, RLN2, RNF215, RP11-146B14.1, RP11-291L22.9, RP11-45M22.4, RP11-554D14.4, RPGR,
RPL23P2, RPL39L, RSPO1, RSPO2, SCRG1, SDK2, SEM1, SHISA4, SIDT2, SLC25A46, SLC26A11, SLC35D2, SLC4A5, SLIT3, SPATA18, SRPRA, SUSD2, SYNPO2L, SYVN1, TBKBP1, TBR1, TFE3, TGFB1I1, THBS4, THUMPD3,
TIGD7, TIMP1, TLCD2, TMCC3, TMEM35B, TMEM47, TNXB, TPP1, TRABD2B, TRH, TRIM3, TRIM4, TSPEAR, TSPYL5, TTC38, TUBB8, TUBG2, UNC5B, UQCC1, WNT8B, ZCWPW2, ZFP28, ZFP36L2, ZNF135, ZNF229,
ZNF248, ZNF253, ZNF334, ZNF37A, ZNF483, ZNF486, ZNF493, ZNF506, ZNF542P, ZNF562, ZNF582, ZNF583, ZNF585B, ZNF619, ZNF626, ZNF718, ZNF732, ZNF75A, ZNF826P, ZNF829, ZNF841, ZNF876P, ZNF90, ZSCAN12, ZSCAN5A
